# TFAP2C KD HUMAN GSE15481 CREEDSID GENE 2968 UP

Organism: Homo sapiens
Source: ChEA3 benchmark signatures
Content: genes that go up after a single transcription factor is knocked out, knocked down or overexpressed (GEO study)

Genes (300):
CCL26, ARHGDIB, GLCCI1, RRAS, COL3A1, SERPINH1, STX12, PMEPA1, ITGB8, KRT16, TIMP2, UPK3B, TGFB2, PRTFDC1, UCP2, LCP1, ANXA1, MYADM, DOCK8, ZNF680, DBN1, NABP1, STK38L, MYLK, LIF,
GSTM2, GFPT2, KRT6C, KRT6B, MIR22HG, VOPP1, SOX9, ACTG2, CPE, FHL2, MAFK, PIM1, JAG1, PDLIM7, WSB1, S100A2, CAPN14, LARP6, MPZL2, PLOD2, RTL5, HEG1, LINC01213, TNFRSF21, INHBE,
RHCG, LAMC1, HMGN2P46, HMCN1, ZDHHC16, ARHGAP42, CDH3, VMP1, DEFB1, RASD1, ZDHHC7, PHLDA3, GSTM4, UGT1A4, TSPAN2, ULBP2, ACTA2, GNG12, PXDN, SESN2, GALNT2, SH3BGRL3, GLDN, TPM1, KLF6,
TAGLN, IGSF1, PGM2L1, ERMP1, ANXA8, ERO1A, CYP1A1, PCNX3, MACC1, PPP1R15A, BAIAP2L1, MYL12B, PMAIP1, FCRLB, FGF13, PAEP, PLEKHO1, TCN1, IL13RA1, IGFBP2, MAP7D1, ERP27, ITGA6, CCDC92, TPM2,
PPP1R18, SPRR3, MALL, ZNF561, ARMCX2, DDIT3, NPR1, NCF2, CDKN2B, NRAD1, MATN3, GEM, ZYX, MGLL, PALM3, ANKRD29, MSRB3, SH3BGR, FSCN1, CXCL11, KRT6A, ARL14, ID2B, NOL12, SNHG9,
SVIL, CXCL3, CALD1, KRT80, ADORA2B, ITGAV, GADD45A, ITIH2, OSMR, ZBED10P, CCN2, MAP2, ANXA3, IFFO2, LYN, EEF1A2, LCN2, CAV2, BLCAP, HACD1, RUBCNL, PPL, CCPG1, STK39, TPM4,
TUFT1, CRIM1, CCN1, CAV1, HSD17B6, EDN1, UCA1, RIT1, RND3, HMOX1, SULF1, RAI14, TYRP1, TLR2, MICALL1, KRT13, TMTC2, PLK2, WLS, GLRA3, COTL1, ATP2B1-AS1, S100A10, ZNF432, PHLDA1,
INHBA, MATN2, GNGT1, ZBTB18, CCDC144BP, GBE1, DNER, ANKRD22, EPHA2, LAMB3, MYH9, AP1S3, SLITRK6, DNM3, CYP24A1, CNN2, ARSJ, PLS3, KLF4, TIMP3, EPHA4, NDRG4, PPARG, PSAP, LOXL1,
BTC, GRB14, GPR87, EMC6, CLIP4, CDC50A, FLNA, TPST2, TUBB2A, LRRC61, SACS, RASGRP1, NUAK1, ZNF616, MBNL1-AS1, ZNF117, IFNL1, MLLT11, OPN3, SPAG4, UGT1A10, TRPC6, LAMC2, PURPL, STXBP5,
BPIFA1, C4orf54, CXCL8, TGFB1I1, SCHIP1, CACNG4, SNORA28, WWC3, AHR, RAB24, PDLIM5, BFSP1, OLFM4, S100A6, FOXC1, CCL2, PALLD, SLC31A2, RHOBTB1, DHX57, CXCL2, ENDOD1, CSRP1, SPRR1A, AKR1B10,
MORN2, RAB23, KRT17, NME4, RTL8C, NTN4, SPOCD1, F3, PWWP3B, FHL1, CLDN1, CDC42EP3, PDLIM1, IGFBP6, ERRFI1, IL6, PCAT6, CTHRC1, ACTN1, NOVA1, GLIPR1, GSTM1, VASP, BCL6, OLFML3,
PAPSS2, IFNB1, DUSP10, TUBA1A, MID1, SLC2A12, SCARNA15, FN1, TNFRSF12A, TBC1D2, ZFP36, PAM, GJA1, FRMD6, LSR, IGFBP3, HSPB8, SNAI2, SAMD4A, LGALS1, LINC01003, PPME1, PAX8-AS1, ZNF267, GCNA
